# PLK1 knockdown 96h HCC515

Organism: Homo sapiens
Source: Enrichr library L1000 Kinase and GPCR Perturbations
Set type: genes differentially expressed after knockdown, knockout, mutation or overexpression of the named gene
Resource: https://clue.io/

Up-regulated or higher (300):
AAK1, ABCA7, ABHD4, ABI2, ADAM11, ADAMTS6, ADAMTSL4, ADCK2, ADCYAP1R1, AFF4, AGO4, AGPAT4, AGTR2, AKIP1, AOC2, AP5Z1, APC, AQP2, ARHGEF38, ARK2N, ASB7, ASIP, ASPM, ATXN3, AVPR2,
BBS9, BIRC5, BMP3, BTN2A3P, C19orf73, CACNG2, CAMK1G, CARF, CASP2, CCDC106, CCDC85B, CCDC87, CCHCR1, CDC14A, CDC20, CDC25C, CDH20, CDK19, CDKL3, CDKN2D, CEP63, CGGBP1, CIAO1, CIITA, CLCN5,
CLIC4, CLN8, CNOT4, CPVL, CRACDL, CRYBG2, CYLD, DBF4B, DOCK5, DPY19L1P1, DRD4, DSTYK, EDA, EHD2, EMX1, EPB41L4A, ERAP1, ERBB3, ESRRB, ESS2, ETAA1, EXOG, FAABTP, FBXL18, FBXL8,
FGF5, FGFR2, FKBPL, FMO1, FN3K, FOXD3, FSCN3, GEMIN8, GMEB2, GNL3L, GOLGA1, GOLGA6A, GOLGA8G, GRIN2B, GRK4, GUCY1A2, H2BC15, HABP4, HAUS5, HCG4B, HEMK1, HERC4, HEXA-AS1, HIF1AN, HMG20B,
HNRNPH1, HOXD3, HR44, HRK, HSD17B1, IL36R, INE1, INVS, ITSN2, KCNJ4, KEAP1, KIF2C, KLHL35, KPNA5, KRT12, KRT18, KRT37, KRT38, LGALS13, LINC01565, LINC03124, LMF2, LOC647070, LRRC42, MACO1,
MANBA, MAP2K5, MBD5, MC2R, MCF2L-AS1, MCPH1, MEAK7, MICALL1, MLLT10, MRPS18C, MYCNOS, MZF1, NAA40, NAA60, NAA80, NCAPG, NEK1, NFKB2, NGLY1, NHEJ1, NLE1, NME8, NOL7, NOP14-AS1, NOX3,
NPFF, NPY2R, NR2C1, NSD1, NSD3, NTNG1, OAZ1, OGA, OGFOD2, OMP, OPRL1, OR7E19P, OTOF, OTOR, PAFAH2, PBX2, PCDHB1, PDGFB, PDHA2, PDPK1, PDPR, PFDN6, PGPEP1, PHAF1, PHC3,
PHEX, PHF1, PIP5K1C, PKLR, PLSCR2, PMFBP1, PNKP, POU6F1, PPP1R37, PRDM11, PRKACG, PRO2964, PSG11, PSG2, PSMC3IP, PTBP3, RAD51D, RASGRP2, RBBP9, RBMXL2, RECK, RECQL5, RGSL1, RHEB, RMND5B,
RNFT1, RPAP2, RRH, RS1, SBNO1, SCAND2P, SCAPER, SERPINB13, SH3GL1, SHC3, SIGLEC6, SLC12A3, SLC22A11, SLC22A13, SLC24A1, SLC26A6, SLC66A3, SLC6A5, SMG6, SMIM7, SMPD1, SNTG2, SOX1, SPATA6, SPPL2B,
SRPK1, SSX2IP, SSX7, ST3GAL2, ST3GAL4, STAM2, STK38, STOML1, SUPT7L, SYDE1, SYT12, TAAR3P, TACR3, TAP2, TAPBP, TAPT1, TBC1D1, TBC1D13, TBC1D19, TBC1D29P, TBX2, TCP10L3, TDRKH, TEAD3, TEP1,
TEX13B, THRB, TMEM238L, TOMM70, TRAP1, TREH, TRIM26, TRIM38, TRPA1, TRPC2, TSGA10, TTC21B, TTLL3, TUBB4A, TUBB6, TUBGCP2, UBA6, UBXN1, UCP3, UNC5C, VCPIP1, VPS16, VPS50, VPS9D1, WNT8B,
WRNIP1, XCR1, YIPF4, ZBTB43, ZBTB7A, ZC3H15, ZC3H7B, ZCCHC4, ZFP2, ZFP30, ZFR2, ZFYVE9, ZIC4, ZKSCAN3, ZNF154, ZNF205-AS1, ZNF215, ZNF235, ZNF44, ZNF442, ZNF614, ZNF79, ZNF839, ZSCAN26, ZXDC

Down-regulated or lower (300):
SNU13, EEF1AKMT2, GBF1, TTLL5, SYCE1L, TONSL, CSNK2A1, MYC, LOC440792, AKIRIN2-AS1, ELOVL5, LAMB4, PPP5C, RTCB, EPO, ITPK1, ETV7, KIAA0087, EED, RPS3, PTPRJ, HEYL, PTMS, TNIP3, ULK4,
FAM13C, CBX8, PALB2, BCOR, THOC5, LRAT, SLC23A2, CCDC144A, PDCD11, LOC100130741, LPAL2, PCNA, NDUFA9, CHRNA6, MERTK, DRD2, PCDHB17P, LRP1B, GARNL3, HSD17B14, KRTAP5-9, CKAP5, CANT1, ZNF24, RGS6,
RPL9, KLHL22, LOC100127886, GOLGA5, LMTK2, SSX5, ABCD2, CCKAR, NCOR2, FBXO4, ADSL, RXFP3, ZC3H13, AARS1, IL3, ONECUT1, LPCAT3, RPS18, SIVA1, SREBF2, MMP17, CNOT1, PLA2G2E, ARFIP1, HMGXB3,
USP49, TADA3, VWA7, DICER1, RAN, KLF12, RND3, UTP14C, IDE, CCDC33, FKBP4, PREX2, AQR, DCAF15, TGFBR1, NSL1, STOML2, SPO11, TMEM94, ALKBH1, HNRNPA1, MED4, TXNRD2, SAFB, ORC5,
RPL7, PUS1, RASAL2, RPL22, PDE6D, SGPL1, GNL3, ARHGEF11, DUX1, IL21, FLJ20712, SIGLEC7, OR3A2, NOL6, RCE1, TP53BP2, NPAT, RPL23, RPL6, RPGR, CEACAM3, PRKAB1, TBCD, CDKL5, GOSR1,
TNFRSF8, ZMAT5, SAA3P, CLTA, PAX9, RNF40, SGF29, BRIX1, DNAJC8, MED27, NUP85, NUP93, CDKL2, SLC7A4, EWSR1, RPS3A, MUC3A, DRG1, NOC2L, SEMA3D, FAM186A, DCTPP1, DHRS12, RPL39L, RDH8,
RPS29, ETV4, CDC25A, CTNND1, MASP1, IL2RA, ZFPL1, MYH13, HCFC1, GIPR, NEUROG3, CTDP1, MYEF2, DDX23, FKBP8, XRCC6, TUB, OR1F2P, MCMBP, MYO7A, PLK1, SLC16A8, SMARCD1, MTNR1B, GSK3A,
SLC12A4, GAPDH, PAX3, DPY19L1, ADRA1A, HIPK2, OR3A3, GRM7, ABT1, SLC7A5, DHX58, SZRD1, KCNJ13, NRXN1, URGCP, RARS2, PDE6C, RPL5, SLC19A4P, GRM8, GFRA3, MGAT5, HS3ST3B1, COL19A1, PKP3,
CNDP2, PAPOLB, IL12RB1, F10, ID2B, DPF2, RASSF4, ADGB, GALR2, DCAF11, SCN7A, MOGAT2, ICMT, ST13, SCCPDH, EDC4, EEF1G, CD226, GUCY2C, OPRM1, YIPF6, ADM, MTMR10, CDK4, AMOT,
KIF25-AS1, GPR45, ZWINT, LATS1, RPS6, KNL1, MASP2, CRYBA4, RGCC, CSF2, RBFA, ADGRB3, RPL10, ABCB8, TCF20, POU2F1, ACR, C1QL1, MLX, SLC37A4, RPL15, EXOSC7, ZNF771, SIGLEC8, CLN6,
MTOR, RPSA, NAT10, ITGB1, TRMU, SLCO2B1, USP12, FIS1, CPS1-IT1, EEF1A1, LOC79999, SHMT1, H3-4, KDM1A, PEG10, UBAP2L, TGFBRAP1, MORC1, CYP2A7P1, PLCH1, CREB3L1, RUNX2, KRT35, RGS12, EXOC6B,
SNX5, TOP3A, KLRA1P, RPS17, RPL27, DHODH, DDX28, CASC3, CHRNB3, SLC25A3, C22orf31, MLL4, KCNK13, SLCO1A2, XRCC5, MOSPD3, LINC01558, BAIAP2L2, HOXB8, CACNA1E, CHUK, PACC1, BNIP3, NSUN7, AMELX
